Set: Genes Up-Regulated In Htt-N171-19Q Changed Genes In Rat Striatal Neurons GSE1918
Species: Homo sapiens
Database: Enrichr library HDSigDB Human 2021
Study: GSE1918
Set type: gene signatures collected for Huntington's disease research
Resource: https://www.hdinhd.org/

Genes (33):
CDKN1A, UGT1A10, UGT1A4, UGT1A3, HTRA1, DUSP6, FRMD8P1, F3, IGFBP2, FRMD8, CDK5RAP2, UGT1A6, UGT1A9, UGT1A8, NQO1, GPNMB, ALDH1A1, LRP10, UGT1A5, ASNS, TP53INP2, UGT1A1, ATP1A2, OLIG1, PAQR8,
PMP22, SLC38A3, UGT1A7, EFHD1, CDR2, IGFBP7, HMOX1, GRIN2C
